# BRD-K71670746_-666_MCF7_6.0_h_10.0_um

Organism: Homo sapiens
Source: Harmonizome dataset LINCS L1000 CMAP Signatures of Differentially Expressed Genes for Small Molecules
Set type: small molecule perturbation
Association: gene-small molecule associations by differential expression of gene following small molecule perturbation
Measurement: gene expression by L1000 assay

Increased expression (30):
MYC, BEX1, ZNF451, DHCR7, SLC2A6, TXNIP, NEAT1, PHLDA2, FN1, DDIT4, 1060P11.3, INSIG1, HMOX1, HMGCS1, SCD, ATP6V1D, CHI3L2, FADS1, MSMO1, ASNS, OAS1, EFS, DEPP1, KCTD14, FADS2,
TSC22D3, FRY, PER1, WASF3, PCK2

Decreased expression (16):
ATF5 CDC42 CDC50B CLEC2B DCN DNAJB6 GALNT3 GNG11 IL13RA2 MUC16 NR2F2 RBM3 RPS27L SERPINF1 TFPI2 UFM1
